# CPC013 A375 6H-BRD-K05104363-10.0

Organism: Homo sapiens
Source: Enrichr library LINCS L1000 Chem Pert
Set type: genes differentially expressed after treatment with a drug or compound
Resource: https://clue.io/

Up-regulated or higher (21):
- ACKR4 (atypical chemokine receptor 4)
- ADCK2 (aarF domain containing kinase 2)
- CCND2 (cyclin D2)
- AVEN (apoptosis and caspase activation inhibitor)
- THAP11 (THAP domain containing 11)
- CTSL (cathepsin L)
- DCAF11 (DDB1 and CUL4 associated factor 11)
- BRD4 (bromodomain containing 4)
- LSM14A (LSM14A mRNA processing body assembly factor)
- RASA1 (RAS p21 protein activator 1)
- NFIB (nuclear factor I B)
- BTN2A1 (butyrophilin subfamily 2 member A1)
- EPOR (erythropoietin receptor)
- C2CD5 (C2 calcium dependent domain containing 5)
- CYP2W1 (cytochrome P450 family 2 subfamily W member 1)
- CD93 (CD93 molecule)
- NRG1 (neuregulin 1)
- IGF1R (insulin like growth factor 1 receptor)
- MARS1 (methionyl-tRNA synthetase 1)
- PIK3R3 (phosphoinositide-3-kinase regulatory subunit 3)
- EZH1 (enhancer of zeste 1 polycomb repressive complex 2 subunit)

Down-regulated or lower (70):
ABCA5, ABCA6, AK2, AKT1, ALX3, AMACR, AOX1, AP1M2, APEH, AQP1, ARHGAP19, ARHGAP22, ARHGAP25, ARL4D, ARPC2, ASMTL, ATN1, ATXN7L1, BBIP1, BET1, BHLHE40, C2, CA4, CACNA1I, CACNB1,
CAPG, CARMIL1, CCDC144A, CCL5, CDC40, CDKN2D, CEP135, CHRNG, CTSS, CYP2A7, DCUN1D4, DKK3, DOCK5, DPF2, EHMT1, ENDOU, EPHA3, F11R, FAM149A, FGA, GDPD5, GNA11, GTF3C2, GYG2, H2BC8,
HCN2, HDAC6, HFE, HLA-DMA, HTR5A, IGFBP6, IL4R, LCOR, LINC01565, MELK, MTERF3, NALF1, NNT, PHGDH, PLEKHH3, PLS1, RAB11FIP2, RFX5, RUVBL1, SH3BP5
